CIAO2B
Homo sapiens, Harmonizome dataset CM4AI KOLF21J CRISPRi Gene Perturbation Atlas

cytosolic iron-sulfur assembly component 2B (NCBI Entrez Gene Database, 51647)

Set type: gene perturbation
Association: gene-gene perturbation associations by differential expression of gene A following perturbation of gene B
Measurement: gene expression by RNA-seq

Increased expression (448):
CCDC60, MRPS31, ANKRD34B, CD70, KIF9, GTF2A1L, MYPN, FAM194C, CHST13, KRABD2, MYBPC1, B4GALNT3, PHEX, PMFBP1, CRYL1, TLE2, ZBTB48, RAP1GAP, REPS2, CDYL, ZNF24, ARHGAP30, TLL2, TNK1, ZNF665,
SLC25A12, ZNF121, MAGEA4, TRDMT1, ADAM32, SEMA6C, CHRNB4, APLP1, HHAT, FLNC, COL19A1, RELL2, TMCC2, ZNF14, LRRC4B, LAMA3, BEND6, ST6GALNAC4, MATN3, ZNF488, KCNC3, PCED1A, TRMT61A, FBXO30, FRRS1,
LIN52, CASC3, SAFB2, PDK1, PPP1R1B, SMN2, ADGRE5, PTGES, CELF4, WTAP, ERV3-1, PRDM1, PDLIM4, SYBU, ACTG2, ZBTB9, SLC26A7, SNX9, OR52H1, SLC6A3, NIPSNAP3B, BICC1, GSTM3, TP53TG5, TMC3,
ASGR2, DIO2, PEX26, SPATA20, CRYGB, WNT8B, CSNK2A1, ABCA2, LCA5L, OR52A1, NPR2, LHX1, ARID5A, TEN1, ANKRD45, SLC22A7, HIPK4, SHE, PGAP1, KREMEN1, SULT1A2, COL16A1, EPHX4, RNF43, TMEM191C,
FRMD1, NFKBIL1, SLC20A2, RLN1, MOGAT1, PER2, ZSCAN26, ANKRD12, ZNF181, FLI1, KDM6A, R3HCC1, PYROXD1, CNIH2, ACTA2, UNC5CL, TRPC7, MYH3, FKBP6, NFASC, EFNB1, FOXN4, KLHDC7A, ABCC10, MROH5,
SYT15, STAC2, HSPA12B, MAP6D1, SPATA21, PROC, PAPOLB, ZNF70, GIPC3, H2BC17, GSTT4, TMEM238L, NPIPB12, C17orf113, IFT70B, LRRC8C-DT, DRC10, DIPK1C, FLACC1, PLPP4, CES4A, PATJ, MYORG, H4C1, DEPP1,
BBOF1, ENTREP1, SHISAL1, ATP6AP2, HCFC2, PLEKHG4, RHBDL2, LBHD1, EFHB, TMEM229B, CAPN11, LRFN1, MTNR1A, C5orf58, KRTDAP, GMEB1, TOP1MT, MEI4, SIX5, FLT3, FER1L6, TSSK3, MECP2, COL6A3, ANGPT1,
MLPH, ACMSD, SLC9A1, SEMA3C, MYOT, SLC12A3, CCDC120, TCF24, MTSS1, GMPR, ZNF25, RNF212B, DTX1, FAM43A, PRRG3, CLIP3, OR8D4, CUL9, SP140, STYK1, CCDC92, CP, MAGEE1, TBC1D13, FAM222A,
CRTAC1, CRYBB3, FAM50A, AQP4, GPR18, EFCAB8, TIGD1, ZNF540, TRIM54, BAIAP2L2, TNNI3K, CALB2, KDM4D, ADAM2, BRWD3, ZNF547, TSKU, NLRC3, PMM2, GNG3, SMYD2, SERPIND1, CNBD1, WNT2B, ARL10,
KMO, FZD4, CMTM5, OR3A2, CLIC2, VILL, PLSCR2, ABCG8, KCNK5, ITGA5, CABP1, CPO, PPCS, DRD3, CHST2, FAM151A, CNRIP1, CITED1, KLHL14, MSMP, EFCAB13, HPCA, KCTD19, ADAM11, SDR42E1,
CPEB1, PHOX2A, CFD, GOLGA8N, RAB33A, SYT3, CCDC71, NKAIN2, SDR42E2, GDPD2, GDPD5, MUC4, KLK8, IGF1, ZFP92, DNASE1L1, RNF128, DENND1C, LIN7B, CHRNA3, SERPINI2, TPPP3, COL9A2, DCTN6, MAT1A,
ABCB4, CCKBR, HLA-DOB, PTPN23, RRH, KCTD11, DISP2, MFNG, WBP2NL, FUT3, AZU1, FITM2, EIF3A, DKK2, LY6G5B, CERCAM, C16orf46, ZNF165, OR56B1, CLPSL1, PARP15, ERAP1, TMEM86A, DHODH, FSTL5,
MYOZ1, IL32, ANKRD39, PTGDR, RGN, OMA1, CREB5, KIF19, SLC24A5, KIF12, ANXA8, ADGRF5, M6PR, LRRC39, PYGM, PPEF1, SGMS2, ADIRF, PSMA8, SLCO1A2, RRAS2, NUCB2, SVIL, SHROOM4, VLDLR,
ZGPAT, CALR, RAB21, AGFG1, CFAP298, PFKFB3, SLC44A2, MTR, EGLN3, ZNF528, SENP3, WDR83, CASP9, FGD5, TSPYL4, DKK3, P3H1, MISO1, ARHGEF17, ZNF692, UNC119B, LMNB2, BTBD7, AGPAT4, WDR48,
USP12, UBE2E2, MTX2, NDUFAF7, AASS, ZNF431, ARMC8, PRPF40A, EIF4H, ZNF567, IMMP2L, RGS17, IFI27L1, YME1L1, THG1L, PHLDB1, RGS7, CDYL2, PCNX2, RYR1, SMG7, IER3IP1, ABHD17B, TENM3, GNB1,
FBXO33, IVD, LMO7, SACK1D, TMED8, AP3S2, KDM2A, MGAT5, BCAS3, GARNL3, ZNF618, ASB8, POGLUT2, ASXL2, HEYL, POLE, PRELID3A, ADGRG5, TIPE1, NEXN, TEF, CGNL1, TANC2, CANT1, SPDYE1,
GRB7, EFCAB7, CPNE9, FGF14, MEPCE, HADHA, GLIS1, AHSA1, IQCC, EPAS1, UGT3A1, ZEB2, MYEF2, SCAF1, EPB41L4A, ZNF738, ZNF395, CUL7, CDR2L, OSGEPL1, ST7, SLMAP, HMBOX1, GYPC, PRR36,
MCPH1, PTPN4, PTCHD1, PNRC2, CPAP, DIPK1A, TRIOBP, EFNA4, BAG6, EXTL3, TGIF2, MRPS9, ZNF334, ARID4A, SUPT3H, CEP112, NTN4, PBX1, OFD1, CCNT2, ZBED3, PCCA, DYNC1LI1

Decreased expression (364):
PEF1, TMEM45A, NEDD1, RPP38, IFNGR1, SGSM1, DOT1L, C12orf56, OSTM1, GALM, PRR3, ZNF514, SLC25A23, RNF141, UQCRB, ODF2, TSPYL5, FHDC1, ZSCAN30, TMEM248, BICDL1, RAD1, PCYOX1, DENND11, RPRD1B,
APOBEC3C, CDH13, RPL22L1, PTMA, PHF13, RNF7, BTF3, RSL1D1, RPL39, RPAIN, SNRPE, SEPHS2, RNF34, FEN1, TRIM13, PTGR1, FABP3, PLEKHH3, CKAP2L, ZNF660-ZNF197, TK1, GREB1, MRPL43, PCED1B, SHPK,
NUDT7, LGALS1, PDZD11, DR1, DUT, IGLON5, ATL1, ZFP62, WDR74, CHAC1, MAPK8IP1, SPTLC1, MUS81, IFT80, RPUSD2, NUDT21, RPL32, CIB1, MIS18A, MORN2, MED19, KCNB2, GVQW3, SF3B4, RPL21,
SH3BP5, ARL8B, ZNF682, TPT1, SLC35A1, SH2B2, CNIH4, TSTD2, RPL10A, PALS2, INKA2, H2AC8, BEX3, BICDL2, CGAS, EIPR1, BORCS7, ZNF865, FURIN, IWS1, RIT1, CFL1, MEGF9, EFNA5, GNL1,
HEATR3, BLOC1S4, TMTC1, PIGG, ELAC1, ZDHHC12, LZTS1, NDUFC2, CXCL12, SUMO2, TVP23A, JAGN1, ERI1, PLEKHO2, PAK3, SOWAHC, HSF2, ZDHHC22, DYNLL1, BPNT1, KLHDC2, GPR143, LSM6, CBX6, HLA-DOA,
RBFA, MLYCD, PCTP, TECPR2, FAM174B, AFAP1L2, NRARP, GRK4, SV2A, PPP3CC, DYNC2LI1, PDZRN3, RFNG, ACTR1B, LRRC9, TAF4, ECH1, MTUS1, POLR2L, SELENOH, ACP1, NUP37, SHMT1, CSTF2T, NDUFA11,
GSTP1, TRAM1, ERP29, ROBO2, STRAP, UBE2Q2, PIK3R3, MTFP1, CIAO1, PGRMC2, DHRS7, ANKRD40, DENND2A, R3HDM4, CD24, GON4L, LDHB, HIRA, MRPL21, SNX2, PARD3B, SLC25A6, NCOA1, SPATA33, YKT6,
ZFP36L1, MED27, MXRA7, SETMAR, PGM2, PRPF3, H4C3, LSR, POLD4, MCUB, KIF13B, NOD1, PMVK, RPS5, DAZL, ZNF625, TSC2, DPH3, B9D1, UNC50, SDR39U1, MSI1, CLEC11A, MANBAL, B4GALT6,
GTF2H2C, PCNA, MRPS17, ETFA, HDHD2, ACBD5, UGGT1, STK24, LSM2, SLC9A7, TMEM230, VSTM5, ZNF771, BBOX1, BRSK1, L1CAM, PTPRT, PIK3CD, TGFB1I1, S1PR3, MORF4L2, HCN4, SNX21, SLC4A7, SLC25A14,
LRP2, ZNF432, EID1, ZNF225, KCNQ4, NPTXR, KLHL17, POMGNT2, WWOX, ARC, FAAH, NFIC, MIDEAS, UNKL, SLC66A1, SORBS3, ZFTRAF1, WHR1, LIAT1, KCTD15, ARHGEF35, DCX, KBTBD4, PLCB3, FAH,
SMIM18, PLD2, CHST10, NCKAP5L, NPIPB11, GPR139, CNTRL, GNS, CNTN4, F3, MAPK7, ASPNAT, ZNF443, CALCR, SHOX, MICB, DGKI, TRIB3, TCEAL4, CAND2, TMC8, CLCN4, ZNF701, MMP25, AGFG2,
SLC13A4, TMEM129, GCC1, ZNF354C, TOR1B, HDAC10, JDP2, NRG4, POFUT2, ZNF7, SLC24A1, PELO, RHBDF1, IGSF11, AKTIP, PORCN, ZNF385C, PIK3R5, PLEKHH1, KIAA0513, PCDHGB6, RINL, GLYATL1, FRMPD3, MMP15,
MMACHC, KLHL26, ZNF793, HDAC6, OGN, LAMC1, C3orf18, PCDHB5, GZF1, DAB2, LHFPL1, MCM10, ZNF780A, SYDE1, HSD17B7, SLC29A3, SEPSECS, SLC26A6, MROH7, PZP, TBC1D12, EFCAB6, DAPK3, APEX2, ZNF433,
USP20, KSR2, MOSPD3, C1orf198, GHRL, DUSP11, NFIL3, JUND, ZNG1A, EEF1G, ARL6, CEBPB, LACTB2, CREB3, ADAT2, TARS2, PHKA2, RAB27A, SETDB2, MNMIP1, NAP1L3, PMEL, MRPL48, PKIG, E2F5,
CENPN, MYL6, TMEM163, ACOXL, ACAD11, ANXA5, TPM1, FHL1, POLE2, INPP4A, GNAS, APELA, GNAI2, SWAP70
